CPC006 A375 24H-amiodarone hydrochloride-10.0
Homo sapiens, Enrichr library LINCS L1000 Chem Pert

Set type: genes differentially expressed after treatment with a drug or compound
Resource: https://clue.io/

Up-regulated or higher (138):
- ALMS1 (ALMS1 centrosome and basal body associated protein)
- TGFBR2 (transforming growth factor beta receptor 2)
- STK10 (serine/threonine kinase 10)
- CA12 (carbonic anhydrase 12)
- IFT122 (intraflagellar transport 122)
- CPD (carboxypeptidase D)
- DLGAP4 (DLG associated protein 4)
- GPR12 (G protein-coupled receptor 12)
- CIZ1 (CDKN1A interacting zinc finger protein 1)
- EFCAB14 (EF-hand calcium binding domain 14)
- NAXD (NAD(P)HX dehydratase)
- CHMP2B (charged multivesicular body protein 2B)
- CBFA2T2 (CBFA2/RUNX1 partner transcriptional co-repressor 2)
- DICER1 (dicer 1, ribonuclease III)
- IGF1R (insulin like growth factor 1 receptor)
- EXOSC4 (exosome component 4)
- GUCY1B2 (guanylate cyclase 1 soluble subunit beta 2 (pseudogene))
- CLPX (caseinolytic mitochondrial matrix peptidase chaperone subunit X)
- KIAA0509
- CH25H (cholesterol 25-hydroxylase)
- BATF (basic leucine zipper ATF-like transcription factor)
- PTGER4 (prostaglandin E receptor 4)
- DCAF6 (DDB1 and CUL4 associated factor 6)
- DNAJC9 (DnaJ heat shock protein family (Hsp40) member C9)
- ATP1B1 (ATPase Na+/K+ transporting subunit beta 1)
- YME1L1 (YME1 like 1 ATPase)
- CYP4A11 (cytochrome P450 family 4 subfamily A member 11)
- IFT74 (intraflagellar transport 74)
- CLTA (clathrin light chain A)
- ADAM20 (ADAM metallopeptidase domain 20)
- CDC20 (cell division cycle 20)
- BHLHE40 (basic helix-loop-helix family member e40)
- EPRS1 (glutamyl-prolyl-tRNA synthetase 1)
- DECR2 (2,4-dienoyl-CoA reductase 2)
- KIF5B (kinesin family member 5B)
- CARD10 (caspase recruitment domain family member 10)
- FZD9 (frizzled class receptor 9)
- PPP3R1 (protein phosphatase 3 regulatory subunit B, alpha)
- ADAMTS8 (ADAM metallopeptidase with thrombospondin type 1 motif 8)
- DTL (denticleless E3 ubiquitin protein ligase adapter)
- PTN (pleiotrophin)
- CCL17 (C-C motif chemokine ligand 17)
- ANXA2P2 (annexin A2 pseudogene 2)
- CDK4 (cyclin dependent kinase 4)
- CHRND (cholinergic receptor nicotinic delta subunit)
- NR0B2 (nuclear receptor subfamily 0 group B member 2)
- DENR (density regulated re-initiation and release factor)
- TRIM2 (tripartite motif containing 2)
- MARS1 (methionyl-tRNA synthetase 1)
- CCHCR1 (coiled-coil alpha-helical rod protein 1)
- HIC2 (HIC ZBTB transcriptional repressor 2)
- ARHGAP11A (Rho GTPase activating protein 11A)
- TM9SF2 (transmembrane 9 superfamily member 2)
- AKR1C2 (aldo-keto reductase family 1 member C2)
- CFAP45 (cilia and flagella associated protein 45)
- KRT31 (keratin 31)
- FFAR2 (free fatty acid receptor 2)
- TJP1 (tight junction protein 1)
- CYP2E1 (cytochrome P450 family 2 subfamily E member 1)
- DSG2 (desmoglein 2)
- KCNA4 (potassium voltage-gated channel subfamily A member 4)
- IL22RA1 (interleukin 22 receptor subunit alpha 1)
- DNMT3L (DNA methyltransferase 3 like)
- ADAMTS7 (ADAM metallopeptidase with thrombospondin type 1 motif 7)
- ANK2 (ankyrin 2)
- CHRDL1 (chordin like 1)
- CDC40 (cell division cycle 40)
- DLGAP1 (DLG associated protein 1)
- CGREF1 (cell growth regulator with EF-hand domain 1)
- CIAPIN1 (cytokine induced apoptosis inhibitor 1)
- DPYSL4 (dihydropyrimidinase like 4)
- CRYGB (crystallin gamma B)
- CALU (calumenin)
- ANXA2P1 (annexin A2 pseudogene 1)
- CDK2 (cyclin dependent kinase 2)
- ANK1 (ankyrin 1)
- GMNN (geminin DNA replication inhibitor)
- HERC5 (HECT and RLD domain containing E3 ubiquitin protein ligase 5)
- CLCN7 (Cl-/H+ antiporter 7)
- GRAMD2B (GRAM domain containing 2B)
- PCNA (proliferating cell nuclear antigen)
- ALDH4A1 (aldehyde dehydrogenase 4 family member A1)
- NR0B1 (nuclear receptor subfamily 0 group B member 1)
- CBLL1 (Cbl proto-oncogene like 1)
- DEFB1 (defensin beta 1)
- PTK2B (protein tyrosine kinase 2 beta)
- CACYBP (calcyclin binding protein)
- ARHGEF18 (Rho/Rac guanine nucleotide exchange factor 18)
- NPRL3 (NPR3 like, GATOR1 complex subunit)
- DCAF11 (DDB1 and CUL4 associated factor 11)
- HUS1 (HUS1 checkpoint clamp component)
- ITGA8 (integrin subunit alpha 8)
- MSH6 (mutS homolog 6)
- CDK10 (cyclin dependent kinase 10)
- GNB5 (G protein subunit beta 5)
- CRISP1 (cysteine rich secretory protein 1)
- LILRB3 (leukocyte immunoglobulin like receptor B3)
- ARID4B (AT-rich interaction domain 4B)
- EP400 (E1A binding protein p400)
- BIN3 (bridging integrator 3)
- CHMP3 (charged multivesicular body protein 3)
- ABL1 (ABL proto-oncogene 1, non-receptor tyrosine kinase)
- FSD1 (fibronectin type III and SPRY domain containing 1)
- CDK2AP1 (cyclin dependent kinase 2 associated protein 1)
- TMEM258 (transmembrane protein 258)
- COL1A1 (collagen type I alpha 1 chain)
- IGHM (immunoglobulin heavy constant mu)
- ACBD3 (acyl-CoA binding domain containing 3)
- TMEM106C (transmembrane protein 106C)
- KANSL1L (KAT8 regulatory NSL complex subunit 1 like)
- HBS1L (HBS1 like translational GTPase)
- GHR (growth hormone receptor)
- FOXM1 (forkhead box M1)
- MX2 (MX dynamin like GTPase 2)
- CR2 (complement C3d receptor 2)
- GUCY1B1 (guanylate cyclase 1 soluble subunit beta 1)
- ARFGAP1 (ARF GTPase activating protein 1)
- CD164 (CD164 molecule)
- CRYGC (crystallin gamma C)
- CDS2 (CDP-diacylglycerol synthase 2)
- TENT4A (terminal nucleotidyltransferase 4A)
- DUSP22 (dual specificity phosphatase 22)
- COPS8 (COP9 signalosome subunit 8)
- HMGXB4 (HMG-box containing 4)
- B4GALT4 (beta-1,4-galactosyltransferase 4)
- EPPK1 (epiplakin 1)
- DMPK (DM1 protein kinase)
- COMMD4 (COMM domain containing 4)
- NR3C1 (nuclear receptor subfamily 3 group C member 1)
- DYNC1LI2 (dynein cytoplasmic 1 light intermediate chain 2)
- NOTCH1 (notch receptor 1)
- COPS7B (COP9 signalosome subunit 7B)
- HUNK (hormonally up-regulated Neu-associated kinase)
- ELK1 (ETS transcription factor ELK1)
- ANKMY1 (ankyrin repeat and MYND domain containing 1)
- ASCL1 (achaete-scute family bHLH transcription factor 1)
- CCL8 (C-C motif chemokine ligand 8)
- ARHGAP28 (Rho GTPase activating protein 28)

Down-regulated or lower (51):
- ABHD2 (abhydrolase domain containing 2, acylglycerol lipase)
- ABHD5 (abhydrolase domain containing 5, lysophosphatidic acid acyltransferase)
- ADCY1 (adenylate cyclase 1)
- AHNAK (AHNAK nucleoprotein)
- ALOX12 (arachidonate 12-lipoxygenase, 12S type)
- ANKRD2 (ankyrin repeat domain 2)
- ANO10 (anoctamin 10)
- ARL3 (ARF like GTPase 3)
- ATP6V1D (ATPase H+ transporting V1 subunit D)
- BABAM2 (BRISC and BRCA1 A complex member 2)
- BCL7A (BAF chromatin remodeling complex subunit BCL7A)
- CAT (catalase)
- CEACAM21 (CEA cell adhesion molecule 21)
- CEBPE (CCAAT enhancer binding protein epsilon)
- CETP (cholesteryl ester transfer protein)
- CIAO3 (cytosolic iron-sulfur assembly component 3)
- CIB2 (calcium and integrin binding family member 2)
- CNOT4 (CCR4-NOT transcription complex subunit 4)
- CNOT8 (CCR4-NOT transcription complex subunit 8)
- COL4A6 (collagen type IV alpha 6 chain)
- DAXX (death domain associated protein)
- DNAAF2 (dynein axonemal assembly factor 2)
- DNAH17 (dynein axonemal heavy chain 17)
- DSCC1 (DNA replication and sister chromatid cohesion 1)
- DYNLT1 (dynein light chain Tctex-type 1)
- EDF1 (endothelial differentiation related factor 1)
- EED (embryonic ectoderm development)
- EIF2B3 (eukaryotic translation initiation factor 2B subunit gamma)
- EPHB1 (EPH receptor B1)
- ERC2 (ELKS/RAB6-interacting/CAST family member 2)
- EVA1B (eva-1 homolog B)
- FAM215A (family with sequence similarity 215 member A)
- FOLH1 (folate hydrolase 1)
- GABRG2 (gamma-aminobutyric acid type A receptor subunit gamma2)
- GAP43 (growth associated protein 43)
- GCAT (glycine C-acetyltransferase)
- GPX7 (glutathione peroxidase 7)
- H2AC8 (H2A clustered histone 8)
- KIFBP (kinesin family binding protein)
- NMT1 (N-myristoyltransferase 1)
- NOP14-AS1 (NOP14 antisense RNA 1)
- NOSIP (nitric oxide synthase interacting protein)
- PIGB (phosphatidylinositol glycan anchor biosynthesis class B)
- PTPN21 (protein tyrosine phosphatase non-receptor type 21)
- PTPRC (protein tyrosine phosphatase receptor type C)
- QTGAL (queuosine-tRNA galactosyltransferase)
- SACK1E (scaffolding CK1 anchoring protein E)
- STAT5B (signal transducer and activator of transcription 5B)
- TIMM17B (translocase of inner mitochondrial membrane 17B)
- VCAN (versican)
- YJU2 (YJU2 splicing factor homolog)
